CPC005 MCF7 6H-c2 ceramide-10.0
Homo sapiens, Enrichr library LINCS L1000 Chem Pert

Set type: genes differentially expressed after treatment with a drug or compound
Resource: https://clue.io/

Up-regulated or higher (17):
ATP6V1E1, IER3IP1, ZXDB, IGF1R, CENPC, NR0B2, PGAM1, DTX2, NR0B1, MARS1, PTPN21, ALG12, WWC2, ITGB1BP1, FSD1, CAPN10, BIRC5

Down-regulated or lower (8):
- ERAP1 (endoplasmic reticulum aminopeptidase 1)
- BTD (biotinidase)
- DECR2 (2,4-dienoyl-CoA reductase 2)
- NET1 (neuroepithelial cell transforming 1)
- CA12 (carbonic anhydrase 12)
- CCHCR1 (coiled-coil alpha-helical rod protein 1)
- FXR1 (FMR1 autosomal homolog 1)
- CILP (cartilage intermediate layer protein)
